Organism: Homo sapiens
Source: Enrichr library RNAseq Automatic GEO Signatures Human
Set type: genes differentially expressed between conditions of a GEO RNA-seq study

Up-regulated or higher (250):
ABCG1, ABHD5, ABTB3, ACP2, ACVR1B, ACVR2B, ACVRL1, ADAM8, ADAMTSL4, AGPAT4, ANKRD46, ANPEP, APH1B, AREG, ARHGAP24, ARID3A, ARLN, ARMCX1, ARRB1, ATP2A3, ATP6V0A1, B3GALT5, B4GAT1, BCORL1, BEX4,
BIRC7, BLOC1S2, BMAL1, BMF, BMP4, C11orf96, C12orf76, C14orf132, C18orf32, C19orf38, C1orf226, CA11, CAMLG, CARD16, CASKIN1, CASP4, CBLB, CBLN2, CCDC68, CCKAR, CCNJL, CD68, CD69, CD82, CEBPB,
CHGB, CHPF, CHRNA1, CLN8, CLSTN3, COL11A1, COL18A1, COL4A5, COL4A6, COL5A1, COLEC10, CRELD1, CRLF1, CRY2, CTF1, CYGB, CYP1B1, CYP26B1, CYP2T1P, DACT1, DCBLD2, DDR1, DHX58, DLG4, DNAAF9,
DNAJC12, DNALI1, DUSP16, DUSP6, DYRK1B, EFNA1, EGR2, EPB41L5, EPHX4, ETV1, F2R, FAM234B, FCGR1A, FGF11, FIGNL2, FILIP1L, FOXO4, GABARAPL1, GDF15, GIGYF1, GPAT3, GPR137B, GPR37, GPR4, H1-2,
H2AC19, H2AC6, H2BC21, H2BC5, H3C6, H4C15, HES1, IGFBP2, IGLON5, IL13RA2, IL1RAP, IQCN, ITGA2, KCNJ2, KDM6B, KHNYN, KLHL1, KREMEN1, KYNU, LAMA5, LAMB1, LGALS3, LGMN, LIPA, LMBR1L,
LRFN5, LURAP1L, LYPD3, MATCAP1, MCEE, MCL1, MFSD11, MGAT5B, MMP1, MOAP1, MOGS, MORN4, MSC, MTHFR, MTRNR2L1, MTRNR2L12, MTRNR2L6, MTRNR2L8, MXRA5, MYH16, MYLIP, NATD1, NCKAP5, NKD2, NOL4L,
NPM2, NRG1, ORAI3, OTULINL, P3H4, PAIP2, PAMR1, PBXIP1, PGPEP1, PLAT, PLCH2, PMEPA1, PODXL2, PPARA, PPARG, PPFIA3, PRCD, PRXL2A, PTHLH, RAB13, RAB3D, RIT1, RNF39, RNF44, RP11-347C12.3,
RRAGB, SALL1, SARAF, SAT1, SCG5, SEMA4B, SEMA4C, SERPINE2, SERPINF1, SESN1, SIPA1L2, SLC12A7, SLC14A1, SLC17A5, SLC2A3, SLC35G2, SLC6A15, SNCA, SNED1, SORCS2, SOWAHB, SOX8, SPATA18, SPIRE2, SPRY2,
SPRY4, SRPX2, STC1, STMN2, STMN3, STOM, SULT1C4, SVIL, TBX3, TCIM, TGFB2, TIPARP, TM2D1, TM7SF2, TMEM121B, TMEM145, TMEM158, TMEM164, TMEM198, TMEM51, TMEM59, TMEM59L, TMEM87B, TMOD1, TNFSF11,
TNFSF18, TP53INP1, TPP1, TREM1, TRIB1, TRIB2, TSPAN13, TSPAN6, TXNIP, TYRP1, UNC5D, VASH1, VAT1L, VGF, VSIG10L, VWA5A, WLS, YPEL5, ZBTB7B, ZDHHC9, ZFP36L1, ZNF226, ZNF697, ZSWIM4, ZSWIM5

Down-regulated or lower (250):
AARS1, AATF, ABC7-42404400C24.1, ABCB10, ABCC1, ACLY, ACSL1, ACTA2, ACTB, ACTG1, ACTN1, ACTN4, ADM2, AGPAT3, AKAP1, ALDH1B1, ALG14, ANKRD13A, ANXA2, ARC, ARHGAP31, ARPC5, ASNS, ATIC, ATP10A,
ATP8B2, AVEN, BMAL2, CA12, CABLES2, CAPN2, CASP2, CAVIN1, CBS, CCDC86, CENPO, CENPV, CERS2, CHAF1A, CHRAC1, CKAP4, CLN6, CMKLR2, CNN2, CNRIP1, COL1A1, COL4A1, CORO1C, CPT1A, CREB3L1,
CRYAB, CTPS1, DAZAP1, DDX39A, DDX39B, DHTKD1, DKC1, DNAJC11, DNAJC9, DNMT1, DOP1B, EBNA1BP2, EEPD1, ELAVL1, EPPK1, EWSR1, EXOSC2, EZH2, EZR, FANCA, FEN1, FERMT1, FGF1, FLI1, FLNA,
FMN2, FNTB, FUS, GABRA5, GADD45A, GADD45B, GALNT10, GEMIN5, GFRA1, GLI1, GLIPR1, GNAZ, GOT2, GREM1, GREM2, H2AZ2, HAPLN3, HAUS8, HDAC1, HIRIP3, HMBS, HNRNPA1P33, HNRNPAB, HNRNPD, HNRNPM,
HNRNPUL1, HSPA12A, IGFBP3, ILF3, INCENP, INHBB, INHBE, IRAG1, JPH2, KCTD15, KIF7, KPNB1, KRT7, L3HYPDH, LIG1, LIMA1, LIMS2, LMNB2, LMOD1, LZTS1, MAMLD1, MAT2A, MCM2, MCM3, MCM4,
MCM5, MCM7, MCMBP, MDC1, MDGA1, MLEC, MOK, MRM2, MTHFD1, MTHFD2, MYC, MYL9, MYO19, NAT10, NAV2, NCAPD3, NCAPH2, NCS1, NEFH, NFIC, NGF, NIPAL4, NOL10, NOP56, NQO1,
NRXN3, NUP214, ODC1, OXTR, PA2G4, PALLD, PAQR4, PARP1, PASK, PCNA, PDLIM5, PDSS1, PFAS, PINX1, PIP4K2A, PJA1, PLCXD1, PLEKHA6, PMP22, POLA2, POLD1, POLE, POLR1E, POP1, PPIL1,
PPP1R13B, PSMC3IP, PTBP1, RANBP1, RAVER1, RECQL4, REEP4, RFC2, RFLNB, RFWD3, RNF4, RPA1, RRBP1, RTL3, RTN1, SF3A3, SH2D4A, SHROOM3, SLBP, SLC1A4, SLC3A2, SLC6A9, SLC7A1, SLC7A5, SLCO3A1,
SMARCD2, SMPD4, SNX9, SPHK1, SPOCD1, SRRT, SRSF2, SSRP1, SUV39H1, SYBU, SYNC, SYNM, SYT15, TAGLN, TBC1D1, TBCD, TCF19, TCHP, TENM2, TFAP4, TFDP1, TIMELESS, TIMM23, TJP2, TMEM106C,
TMEM109, TNRC18, TONSL, TOR3A, TPM1, TPM2, TPM3, TPM4, TRAM2, TRIM14, TSEN15, TSPAN18, TUBA1C, UBTF, UCP2, UHRF1, UNC5B, URB2, UTP14A, VTI1B, WDR1, WWC1, XRCC3, XRCC6, ZNF469

Gene set: Rna-Seq Shezh2 Cells GSE109064 1
Study: GSE109064
